# CPC014 VCAP 24H-s1205-10.0

Organism: Homo sapiens
Source: Enrichr library LINCS L1000 Chem Pert
Set type: genes differentially expressed after treatment with a drug or compound
Resource: https://clue.io/

Up-regulated or higher (85):
ACADL ADCK2 ADCY2 AFF3 AKR1C3 ALDOB AMBRA1 APOO ARL4C ASMT ATG9A ATP13A3 ATP2B1 ATP5PO BCL7A BHMT2 BMP2K BSPRY BTC BZW1 C2CD2L C8orf44 CA5BP1 CAMK2A CAPRIN2
CCL5 CD3E CD55 CHMP6 CIB2 CLPP COBLL1 COL11A2 CPNE3 CPNE6 CREB3L1 CRHR1 CSF2RA CYSLTR2 DCUN1D4 DDX11 DERA DKK3 DLEC1 DNAL4 DOT1L DSC3 EED EHD1 EHMT1
ELF5 EPHA3 ETV4 FAM13B FKBP4 FOXJ3 GABRA4 GAPDH GART GNPDA1 GPATCH8 GRTP1 HDGFL3 HEMK1 HSPB1 IKBKE IPO13 LPAR2 NR0B1 OPCML PAFAH1B3 PLEKHH3 PMS2P3 RASGRF1 RFX5
SPEN TCEA2 TNFRSF21 URI1 WDR26 XBP1 ZSCAN12 ZSCAN16 ZYX ZZEF1

Down-regulated or lower (121):
- AAGAB (alpha and gamma adaptin binding protein)
- ABI2 (abl interactor 2)
- ACOX1 (acyl-CoA oxidase 1)
- ACSF2 (acyl-CoA synthetase family member 2)
- ADCY1 (adenylate cyclase 1)
- ADCY9 (adenylate cyclase 9)
- ADK (adenosine kinase)
- AFF1 (ALF transcription elongation factor 1)
- AK2 (adenylate kinase 2)
- ALDH1L1 (aldehyde dehydrogenase 1 family member L1)
- ALDH9A1 (aldehyde dehydrogenase 9 family member A1)
- ALDOA (aldolase, fructose-bisphosphate A)
- ALPG (alkaline phosphatase, germ cell)
- APAF1 (apoptotic peptidase activating factor 1)
- ARID4B (AT-rich interaction domain 4B)
- ATF7IP (activating transcription factor 7 interacting protein)
- ATP6V0A1 (ATPase H+ transporting V0 subunit a1)
- BAX (BCL2 associated X, apoptosis regulator)
- BAZ2A (bromodomain adjacent to zinc finger domain 2A)
- BCAR3 (BCAR3 adaptor protein, NSP family member)
- BCL6 (BCL6 transcription repressor)
- BMP3 (bone morphogenetic protein 3)
- CACNB2 (calcium voltage-gated channel auxiliary subunit beta 2)
- CCDC144A (coiled-coil domain containing 144A)
- CCDC30 (coiled-coil domain containing 30)
- CD44 (CD44 molecule (IN blood group))
- CEBPD (CCAAT enhancer binding protein delta)
- CEP170 (centrosomal protein 170)
- CFAP68 (cilia and flagella associated protein 68)
- CFLAR (CASP8 and FADD like apoptosis regulator)
- CLEC1B (C-type lectin domain family 1 member B)
- CLN5 (CLN5 lysosomal BMP synthase)
- CLU (clusterin)
- COL1A2 (collagen type I alpha 2 chain)
- COL4A3 (collagen type IV alpha 3 chain)
- COX7A2 (cytochrome c oxidase subunit 7A2)
- CTSE (cathepsin E)
- CTTN (cortactin)
- CUL4B (cullin 4B)
- CYLD (CYLD lysine 63 deubiquitinase)
- CYTH2 (cytohesin 2)
- DHX38 (DEAH-box helicase 38)
- DYNC1LI2 (dynein cytoplasmic 1 light intermediate chain 2)
- EIF3G (eukaryotic translation initiation factor 3 subunit G)
- ENSA (endosulfine alpha)
- ERVMER34-1 (endogenous retrovirus group MER34 member 1, envelope)
- ETS1 (ETS proto-oncogene 1, transcription factor)
- EYA2 (EYA transcriptional coactivator and phosphatase 2)
- FAM86B1 (family with sequence similarity 86 member B1 (gene/pseudogene))
- FEZ2 (fasciculation and elongation protein zeta 2)
- FUBP1 (far upstream element binding protein 1)
- GAPDH (glyceraldehyde-3-phosphate dehydrogenase)
- GNAT1 (G protein subunit alpha transducin 1)
- GPHN (gephyrin)
- GPR161 (G protein-coupled receptor 161)
- GRM8 (glutamate metabotropic receptor 8)
- H2BC8 (H2B clustered histone 8)
- HAX1 (HCLS1 associated protein X-1)
- HBB (hemoglobin subunit beta)
- HMBS (hydroxymethylbilane synthase)
- HNRNPA3 (heterogeneous nuclear ribonucleoprotein A3)
- HTR5A (5-hydroxytryptamine receptor 5A)
- HUNK (hormonally up-regulated Neu-associated kinase)
- IFT81 (intraflagellar transport 81)
- IGHM (immunoglobulin heavy constant mu)
- IGHMBP2 (immunoglobulin mu DNA binding protein 2)
- IL16 (interleukin 16)
- IL17RC (interleukin 17 receptor C)
- INF2 (inverted formin 2)
- ITIH4 (inter-alpha-trypsin inhibitor heavy chain 4)
- ITSN2 (intersectin 2)
- KARS1 (lysyl-tRNA synthetase 1)
- KCNJ13 (potassium inwardly rectifying channel subfamily J member 13)
- KCNJ14 (potassium inwardly rectifying channel subfamily J member 14)
- KLF15 (KLF transcription factor 15)
- KNG1 (kininogen 1)
- KRT10 (keratin 10)
- KRT31 (keratin 31)
- LETM1 (leucine zipper and EF-hand containing transmembrane protein 1)
- LIMCH1 (LIM and calponin homology domains 1)
- LIN7A (lin-7 cell polarity scaffold A)
- LONP2 (lon peptidase 2, peroxisomal)
- MAU2 (MAU2 sister chromatid cohesion factor)
- MGRN1 (mahogunin ring finger 1)
- MIA2 (MIA SH3 domain ER export factor 2)
- MOG (myelin oligodendrocyte glycoprotein)
- MRPL15 (mitochondrial ribosomal protein L15)
- NPRL3 (NPR3 like, GATOR1 complex subunit)
- NPY (neuropeptide Y)
- NR3C1 (nuclear receptor subfamily 3 group C member 1)
- NUP210 (nucleoporin 210)
- P2RY13 (purinergic receptor P2Y13)
- PAFAH1B1 (platelet activating factor acetylhydrolase 1b regulatory subunit 1)
- PARM1 (prostate androgen-regulated mucin-like protein 1)
- PIK3R4 (phosphoinositide-3-kinase regulatory subunit 4)
- PLSCR2 (phospholipid scramblase 2)
- PPIA (peptidylprolyl isomerase A)
- PPP1CA (protein phosphatase 1 catalytic subunit alpha)
- PPP2R5D (protein phosphatase 2 regulatory subunit B'delta)
- PRKCI (protein kinase C iota)
- PRL (prolactin)
- PROS1 (protein S)
- PRPF18 (pre-mRNA processing factor 18)
- PWP1 (PWP1 homolog, endonuclein)
- RELB (RELB proto-oncogene, NF-kB subunit)
- SLC29A1 (solute carrier family 29 member 1 (Augustine blood group))
- SLC30A10 (solute carrier family 30 member 10)
- SMYD3 (SET and MYND domain containing 3)
- SULT1E1 (sulfotransferase family 1E member 1)
- SYNRG (synergin gamma)
- TAPBPL (TAP binding protein like)
- TEX41 (testis expressed 41)
- TFDP2 (transcription factor Dp-2)
- TIMM8A (translocase of inner mitochondrial membrane 8A)
- TNFAIP8 (TNF alpha induced protein 8)
- TRAPPC6A (trafficking protein particle complex subunit 6A)
- UCP3 (uncoupling protein 3)
- VPS26C (VPS26 endosomal protein sorting factor C)
- ZNF148 (zinc finger protein 148)
- ZNF821 (zinc finger protein 821)
- ZNF83 (zinc finger protein 83)
